Organism: Homo sapiens
Source: CM4AI KOLF21J CRISPRi Gene Perturbation Atlas, Harmonizome

Up-regulated genes (238):
ACKR2, ADH1A, ADRB1, AFG1L, AGFG1, AJM1, AK4, AKAP19, ALAS2, ALDH3A1, AMN, ANXA2R, APOL6, AQP4, AQP7, ARHGAP15, ARL5C, ASB17, ASB9, ASIC3, AVPR1B, BAAT, BHMT2, BNIP3L, BSX,
BTBD19, BTLA, BUB1B-PAK6, C1orf141, C1QL2, C6orf163, CASQ2, CCDC13, CCDC187, CCDC197, CCDC42, CCL27, CCR4, CD244, CD274, CD6, CD68, CD79A, CDC16, CDHR5, CELA3A, CELF6, CFAP107, CFAP45, CFAP99,
CFH, CHADL, CHI3L1, CIMAP1B, CLCN2, CLDN14, CLEC2B, CLMP, COL19A1, COL20A1, COX6C, CPSF4L, CTRC, CUX2, CXCL13, DDX4, DERPC, DGKA, DIPK1B, DNAJC22, DQX1, DRC1, DSG3, DTX2, DZIP1,
ECM1, EGLN3, EMILIN2, EXD2, FAM221B, FIBIN, FIMP1, FJX1, FNDC1, FSTL1, FUT3, FUT6, FXYD2, G2E3, GDF6, GLRA3, GLYR1, GOLGA8Q, GOLGA8R, GPATCH3, GPBAR1, GPHN, GPR153, GPRASP3, GPX6,
GRK7, H2BC26, H3-5, H3C3, HCRT, HDAC9, HES1, HMGB4, HNF4A, HORMAD2, HS3ST1, HSD11B2, HUS1B, IFT43, IL17REL, IL23R, IRAG2, KCNA6, KCNE1, KCNU1, KIAA1755, LAMP3, LIMA1, LIPC, LOC124900192,
LOC124905976, LPO, LRRC71, LRRD1, LRRN4CL, LY6L, MAEL, MAGEA12, MAGEA6, MB, MBD1, MCMBP, MEIS2, MLANA, MMRN1, MRPL53, MTF1, MTMR11, MUC4, MUC5B, MYBL2, MYH6, MYOM2, MYPN, NICN1,
NIPSNAP1, NMUR2, NOTCH2NLR, NPHS2, NSUN2, NT5C1B, NUTM1, NXPE1, OR52I2, OR6C2, OR9Q1, OTOP2, OVCH1, P2RX5, PADI1, PALD1, PAPLN, PAX2, PGC, PGCKA1, PGLYRP2, PIGZ, PNLIPRP3, PNN, POGZ,
POU3F2, PRDM13, PRG3, PROX2, PRR35, RBBP8NL, RFNG, RHEX, RHOT1, RNF41, RP1, RPS12, RSAD2, SCN3B, SCRT1, SH3YL1, SHISA6, SIGLEC11, SLC16A2, SLC19A2, SLC25A17, SLC2A8, SLC5A7, SLC6A3, SLCO2B1,
SMAP2, SMIM31, SMIM5, SMURF1, SNW1, SPDYE4, SPEF1, SPMIP7, SPP2, ST6GALNAC2, SULT2A1, TAFA4, TCP11, TENT5D, TESPA1, TET2, TEX12, TIFAB, TIGD4, TINAG, TLR7, TM4SF4, TMEM156, TMEM40, TMEM88,
TMPPE, TREML1, TUBA3D, UCP1, WNT11, WNT16, ZBBX, ZBTB1, ZC2HC1B, ZNF28, ZNF436, ZNF471, ZNF534

Silenced gene: FAM219B
